# CPC006 HCC515 24H-BRD-K64642496-40.0

Organism: Homo sapiens
Source: Enrichr library LINCS L1000 Chem Pert
Set type: genes differentially expressed after treatment with a drug or compound
Resource: https://clue.io/

Up-regulated or higher (50):
- ADCY2 (adenylate cyclase 2)
- ADGRE5 (adhesion G protein-coupled receptor E5)
- ANP32A (acidic nuclear phosphoprotein 32 family member A)
- ARHGEF3 (Rho guanine nucleotide exchange factor 3)
- ARID5A (AT-rich interaction domain 5A)
- ASCC1 (activating signal cointegrator 1 complex subunit 1)
- ASRGL1 (asparaginase and isoaspartyl peptidase 1)
- ATP6V0E1 (ATPase H+ transporting V0 subunit e1)
- C2CD5 (C2 calcium dependent domain containing 5)
- C5 (complement C5)
- C6orf62 (chromosome 6 open reading frame 62)
- CAV2 (caveolin 2)
- CBLL1 (Cbl proto-oncogene like 1)
- CCL25 (C-C motif chemokine ligand 25)
- CDH3 (cadherin 3)
- CDHR1 (cadherin related family member 1)
- CEP76 (centrosomal protein 76)
- CFH (complement factor H)
- CNOT6 (CCR4-NOT transcription complex subunit 6)
- CPA4 (carboxypeptidase A4)
- CYP2W1 (cytochrome P450 family 2 subfamily W member 1)
- DCAF10 (DDB1 and CUL4 associated factor 10)
- DNAH9 (dynein axonemal heavy chain 9)
- DNMT3L (DNA methyltransferase 3 like)
- DOCK6 (dedicator of cytokinesis 6)
- DPM2 (dolichyl-phosphate mannosyltransferase subunit 2, regulatory)
- EI24 (EI24 autophagy associated transmembrane protein)
- ERLIN1 (ER lipid raft associated 1)
- FBXL6 (F-box and leucine rich repeat protein 6)
- FOXRED2 (FAD dependent oxidoreductase domain containing 2)
- GP2 (glycoprotein 2)
- GRID2 (glutamate ionotropic receptor delta type subunit 2)
- HLF (HLF transcription factor, PAR bZIP family member)
- HSD17B11 (hydroxysteroid 17-beta dehydrogenase 11)
- JUN (Jun proto-oncogene, AP-1 transcription factor subunit)
- KCNMA1 (potassium calcium-activated channel subfamily M alpha 1)
- MAIP1 (matrix AAA peptidase interacting protein 1)
- MNAT1 (MNAT1 component of CDK activating kinase)
- NPAS2 (neuronal PAS domain protein 2)
- NPM1 (nucleophosmin 1)
- PTK2B (protein tyrosine kinase 2 beta)
- PWP1 (PWP1 homolog, endonuclein)
- STK10 (serine/threonine kinase 10)
- SYK (spleen associated tyrosine kinase)
- TAF1D (TATA-box binding protein associated factor, RNA polymerase I subunit D)
- TAF6 (TATA-box binding protein associated factor 6)
- THAP11 (THAP domain containing 11)
- TRIM13 (tripartite motif containing 13)
- VWA7 (von Willebrand factor A domain containing 7)
- ZNF329 (zinc finger protein 329)

Down-regulated or lower (190):
ABHD2, ACOT13, ACTB, ACTR5, ADAM5, ADAMTS9, ADCK2, ADCY1, ADGRA2, ADGRE3, AEBP1, AGGF1, ALAD, ALDH6A1, ALOX12, ALOX12B, ALOX5, AMBRA1, AMD1, AMH, ANKHD1, ANKRD12, ANKRD2, ANKRD27, ANO10,
ANXA3, ANXA5, AP4S1, APAF1, APP, APPBP2, APRT, ARAP3, ARFGEF2, ARHGAP26, ARHGDIB, ARHGEF10, ARHGEF40, ARL1, ARMC8, ARMCX5, ARSB, ASB1, ASNS, ASTN1, ATP2B4, ATP5MJ, ATP6AP2, ATP6V0A1, ATP6V1D,
ATP8B4, BACH1, BCL6, BTBD7, BTD, BTN3A1, BZW1, C7, CACNG1, CASP10, CCDC81, CCNK, CCT5, CD47, CD6, CD84, CD86, CDC16, CDC42EP3, CDH18, CDKL3, CDKL5, CENPA, CES3, CETP,
CHRNA4, CHST3, CIAO3, CLDN9, CNIH1, CNOT4, COA1, COL16A1, COL4A6, COL5A1, COX5B, CR2, CRISP3, CRK, CXCL1, CYP2C9, DAXX, DBN1, DCAKD, DDOST, DDR1, DEGS1, DLEC1, DNAAF1, DOK4,
DUSP3, DUSP7, DYNC1H1, EGFR, EIF4EBP1, EIF4G1, ELMO1, FBXW4P1, FERMT2, FGF18, FGFR2, FOLH1, FRAT1, FRAT2, FUBP1, FUT2, FXYD3, GABRA5, GABRG2, GARNL3, GAS7, GFI1B, GK, GMIP, GML,
GMPR2, GNA11, GNAS, GNB3, GPATCH3, GPLD1, GPM6A, GPX7, GRK3, GTF2A1, GTPBP4, GUCA2B, GUCY1A2, H2AC4, H2AC6, H2AC8, H2BC5, HAMP, HIVEP2, HNRNPC, HOXC4, HROB, IARS2, IKBKE, IL1B,
IPO9, ITGB5, JMJD6, KCNJ12, KIF14, KIFBP, LAGE3, LDAH, LRRC41, LSR, MBTPS1, MOG, MYDGF, NENF, OXCT1, P2RY13, PAFAH1B1, PAFAH1B3, PEX11A, PPBP, PPP1R13B, PSME2, PTK2, PTPN21, PTPRC,
RAB31, RPL39L, RPN1, SACK1E, SATB1, SCP2, STAT5B, TFDP1, TGFBR2, TIMM10B, TIMM17B, TRAM2, WASF3, WNT7A, ZC2HC1C
